Organism: Homo sapiens
Source: Harmonizome dataset LINCS L1000 CMAP CRISPR Knockout Consensus Signatures
Set type: gene perturbation
Association: gene-gene associations by differential expression of gene A following perturbation of gene B
Measurement: gene expression by L1000 assay

Increased expression (249):
PHLDA1, PLIN2, JCHAIN, IFI27, CDC20, SPINK1, CXCL12, LY96, AOC1, XIC, PDZK1IP1, SERPINA1, CRABP1, IFITM1, IFITM2, NPY1R, CFI, AK4, LRRC17, TUBB2A, CHAC1, ISG15, LSM5, RPS27L, RGS4,
GATM, PITX3, HTR2B, OLFM4, CXCL14, EGR3, AKAP12, SFRP1, MT2A, SLC26A3, CA2, JPT1, TFPI, MT1H, MT1X, THBS1, DKK1, GPR137B, SELENOP, MT1G, GLS, RCAN1, MS4A1, GGH, C1orf54,
H2AC6, STXBP2, MT1E, FABP1, IFIT3, LGALS3BP, STC2, MT1HL1, HBD, EGR2, IFI6, AKR1B10, UPP1, IL32, DNAJA3, AREG, NDN, HSD11B2, GPR65, HSPB1, SLC6A14, CCL20, TMEM176A, RIPOR2, ASS1,
CEACAM1, CDKN1A, DEFB1, BEX3, LSP1, PLS3, BIRC3, SLC67A1, BCL2A1, CRYAB, MME, RPL36, ARID4A, CLTB, SLIRP, CAPN3, FABP4, SELL, FABP5, TNNT1, MYBPC1, FBXO11, ALB, TCL1A, IFITM3,
CD36, EEF1A2, MMD, CTSG, THY1, F2RL1, GM2A, LYPD1, NES, CYTIP, PNMA2, PI3, CD59, CITED2, SLC16A1, BST2, TSNAX, AHSP, OASL, MDK, NSG1, PLAT, CLC, FOXO1, TCN1,
TUBA4A, NHS, GYPC, C7, IFI44, HERC5, MT1F, SAMSN1, F2R, CEACAM7, BLVRB, TMEM176B, BANK1, COX7B, MAP1LC3B, DNAJB9, IFIT1, ARMCX2, UXT, TAC1, SLC4A1, H2BC5, PDZK1, PRDX2, PLK2,
PTGER3, HPGD, STK17A, MRPS33, PSMB8, CLIC5, ANPEP, TPBG, TNNC1, EIF4EBP1, RORA, ARMCX1, ELF1, KRT1, PPBP, DCK, AIF1, TP53I3, EDNRB, PLGRKT, RSAD2, ERGIC2, KLRB1, ZFP36L1, TRIB2,
ADGRE5, S100A12, UQCR11, ADH1B, SULT1C2, HTRA1, ACP5, G0S2, RRAGD, ALG5, SKIC8, LXN, MRPL57, TRIM22, ATF3, FSCN1, PBLD, ANXA1, MRPL19, ALDOB, LGALS13, SNAI2, IQGAP2, ARG1, FSTL1,
BAMBI, LST1, BDH2, AIMP2, SNRPD2, ALDH1A2, PPP1R16B, HIGD1A, UFM1, DNASE1L3, ALAS2, COL14A1, ADH5, GOLT1B, ACTA1, SPINK4, ZMAT3, CRABP2, TMEM38B, TMEM106B, MAF, GPI, TXNDC9, SST, KLF10,
STOM, WT1, BACH1, KCNJ16, MOSPD1, KLHL41, DNAJC15, SERPINB9, ITK, LCP1, CLEC2D, PDLIM7, PAK1, ID3, NID1, ALDOA, ELOVL1, CRCT1, MAGEA3, DEFA4, PSTPIP2, FHIT, UGCG, NDUFA3

Decreased expression (249):
MAP7 MAP3K5 SSBP2 LIMCH1 ANOS1 CNPY3 GLUL ZDHHC11 PERP SLC1A3 IFT57 EXPH5 ERMP1 TPPP3 KRT7 COL9A2 CXADR GALNT7 LGR5 SPOCK1 ST18 SCGB1A1 SIK1 BHLHE41 CXCL9
CP SPON1 RAB25 APLP2 PBX3 NVL ESRP1 EPCAM GATA2 GRHL2 NEBL MYO5C TDO2 FASN AGAP1 TBC1D30 VLDLR RTN1 MYO10 LZTFL1 SLC1A1 COL7A1 SLC14A1 H2AZ2 SPRED2
NBPF10 MAOA ADAM28 PAX6 SRC MEIS1 SQLE SPAG1 FOXA1 RPS6KA5 AUTS2 DTX4 SLC29A1 COBL MYB CELSR1 REEP1 IFT122 HIP1 DEGS1 PSD3 SYT17 PCDH9 KIF5B SYBU
CD14 CTBP2 ANGPT1 RPS4Y1 MYOF CBX1 PHACTR2 PNN PPP3CA KIF1B PLPP2 KIF20A MYO6 CD9 TPSAB1 PMP22 GAL CRIP1 STEAP3 TCF4 DPT NKX3-1 GUCY1A1 ERBB3 CLGN
TIMELESS DGS2 LMAN1 PTPRD GANAB HSD17B4 COL15A1 BCLAF1 AGPAT5 FAM107A PAPSS1 TBC1D8 TMEM259 PHF10 CYB5R3 NXN PTP4A2 GSN SOX9 RAD21 CRIP2 DOCK4 KAZN NRCAM SORBS2
SCD SULF1 RALGDS CHST1 KDM5D NOTCH2 COG7 EIF4G1 TXNIP PIP MLF1 TOX3 SLC38A1 S100A4 EML3 MOCOS CTSZ SLC26A2 FBXW2 FTH1 CYP2B6 COLEC12 GPM6A DOCK9 ACACA
CD1E RALGPS1 TMC5 KIDINS220 PKP4 PROM1 RIN2 LUC7L3 ADI1 RAPGEF5 GPSM2 NCALD INPP5A PDE10A HSPA4L FUT9 DHFR YBX3 MUC4 BCAT2 PBK COMP NDNF SRSF4 ATP9A
SNRNP70 PRPF19 CIAO3 NEAT1 PDE4D KLHL23 E2F8 TACC2 SDC2 MN1 ACKR3 RTN3 SFTPB SKIC2 PARP8 TARDBP SMARCA2 LRBA KCNN4 TBC1D12 KANK1 KCNN2 IQCK APBA2 HOXB2
AHI1 EFHC1 WDR19 NCOA6 DNMT1 ID1 CTNND2 AGR2 LRP4 RXRA KCNS3 P4HTM DEPTOR LTBP2 CFH APMAP SOD2 CSNK1E TNKS PHF1 SHTN1 TULP4 LPAR2 PSCA AKR1C2
ADGRG6 SCUBE2 PAN2 XPO7 TSPAN12 CHN1 COPA TTLL5 ANP32A MEN1 TNFAIP2 GSDMB SRSF10 COL8A2 DKFZP586I1420 ACYP1 ANKRD28 FGFR3 NPHP4 SLC39A6 GPC1 APOD HDGF CLEC5A

Gene set: AURKC
aurora kinase C. This gene encodes a member of the Aurora subfamily of serine/threonine protein kinases. The encoded protein is a chromosomal passenger protein that forms complexes with Aurora-B and inner centromere proteins and may play a role in organizing microtubules in relation to centrosome/spindle function during mitosis. This gene is overexpressed in several cancer cell lines, suggesting an involvement in oncogenic signal transduction. Alternative splicing results in multiple transcript variants. [provided by RefSeq, Jul 2008] (NCBI Entrez Gene Database, 6795)
Link: https://ncbi.nlm.nih.gov/gene/6795
